Organism: Homo sapiens
Source: Harmonizome dataset LINCS L1000 CMAP Signatures of Differentially Expressed Genes for Small Molecules
Set type: small molecule perturbation
Association: gene-small molecule associations by differential expression of gene following small molecule perturbation
Measurement: gene expression by L1000 assay

Increased expression (49):
- 1060P11.3
- ALDH1A3 (aldehyde dehydrogenase 1 family member A3)
- ANKRD10 (ankyrin repeat domain 10)
- ANXA3 (annexin A3)
- BASP1 (brain abundant membrane attached signal protein 1)
- CAV1 (caveolin 1)
- CD44 (CD44 molecule (IN blood group))
- CD58 (CD58 molecule)
- CDKN1C (cyclin dependent kinase inhibitor 1C)
- CHAC1 (ChaC glutathione specific gamma-glutamylcyclotransferase 1)
- CST3 (cystatin C)
- CSTA (cystatin A)
- CTSH (cathepsin H)
- DDIT4 (DNA damage inducible transcript 4)
- DHCR7 (7-dehydrocholesterol reductase)
- DUSP1 (dual specificity phosphatase 1)
- DUSP4 (dual specificity phosphatase 4)
- ELOVL5 (ELOVL fatty acid elongase 5)
- FABP4 (fatty acid binding protein 4)
- FADS1 (fatty acid desaturase 1)
- G0S2 (G0/G1 switch 2)
- GDF15 (growth differentiation factor 15)
- GSDME (gasdermin E)
- HACD1 (3-hydroxyacyl-CoA dehydratase 1)
- HMGCS1 (3-hydroxy-3-methylglutaryl-CoA synthase 1)
- IDI1 (isopentenyl-diphosphate delta isomerase 1)
- IGFBP4 (insulin like growth factor binding protein 4)
- IGFBP7 (insulin like growth factor binding protein 7)
- IL1RN (interleukin 1 receptor antagonist)
- INSIG1 (insulin induced gene 1)
- KRT7 (keratin 7)
- LDLR (low density lipoprotein receptor)
- LIPG (lipase G, endothelial type)
- MACF1 (microtubule actin crosslinking factor 1)
- MSMO1 (methylsterol monooxygenase 1)
- MTCL1 (microtubule crosslinking factor 1)
- MYLK (myosin light chain kinase)
- PRKCB (protein kinase C beta)
- RBP1 (retinol binding protein 1)
- RPS6KA1 (ribosomal protein S6 kinase A1)
- SCD (stearoyl-CoA desaturase)
- SGK1 (serum/glucocorticoid regulated kinase 1)
- SQLE (squalene epoxidase)
- ST3GAL5 (ST3 beta-galactoside alpha-2,3-sialyltransferase 5)
- STC2 (stanniocalcin 2)
- TACSTD2 (tumor associated calcium signal transducer 2)
- TNFAIP2 (TNF alpha induced protein 2)
- TP63 (tumor protein p63)
- VAT1 (vesicle amine transport 1)

Decreased expression (16):
- ADIRF (adipogenesis regulatory factor)
- AKR1C1 (aldo-keto reductase family 1 member C1)
- CA12 (carbonic anhydrase 12)
- CLCA1 (chloride channel accessory 1)
- GAS6 (growth arrest specific 6)
- HOXB2 (homeobox B2)
- LPAR6 (lysophosphatidic acid receptor 6)
- NAT1 (N-acetyltransferase 1)
- NPTX2 (neuronal pentraxin 2)
- PCK1 (phosphoenolpyruvate carboxykinase 1)
- PCSK1N (proprotein convertase subtilisin/kexin type 1 inhibitor)
- PLA2G4A (phospholipase A2 group IVA)
- PLEKHM1 (pleckstrin homology and RUN domain containing M1)
- RCBTB2 (RCC1 and BTB domain containing protein 2)
- SDC2 (syndecan 2)
- SKIC8 (SKI8 subunit of superkiller complex)

Gene list: BRD-A89337244_-666_MCF7_6.0_h_10.0_um
